BRD-K42419294_7287-0921_MCF7_6.0_h_10.0_um
Homo sapiens, Harmonizome dataset LINCS L1000 CMAP Signatures of Differentially Expressed Genes for Small Molecules

Set type: small molecule perturbation
Association: gene-small molecule associations by differential expression of gene following small molecule perturbation
Measurement: gene expression by L1000 assay

Increased expression (10):
1060P11.3, CD83, DDB2, DDIT4, DNAJB2, FAS, FOSL1, FXYD2, SESN1, TBX3

Decreased expression (5):
- NPY1R (neuropeptide Y receptor Y1)
- ACP5 (acid phosphatase 5, tartrate resistant)
- ANXA3 (annexin A3)
- TNFSF10 (TNF superfamily member 10)
- IFI27 (interferon alpha inducible protein 27)
